Gene set: LJP005 SKBR3 24H-radicicol-0.04
Species: Homo sapiens
Database: Enrichr library LINCS L1000 Chem Pert
Set type: genes differentially expressed after treatment with a drug or compound
Resource: https://clue.io/

Up-regulated or higher (73):
TBC1D9B PLAGL1 MYL1 ADGRG6 HSPA1A SH3YL1 CRYZ HNMT PCCA SCRN1 ACSM3 TGFBR3 TOB1 BCL6 TFRC TNNC1 MYO5C SCNN1A RHOBTB3 ARFIP2 TPD52L1 N4BP2L2 WSCD1 NEBL KLK11
ECHDC2 EPB41L3 ITGA6 SH3BP4 GSTT1 FXR1 PDCD4 RPL22 BAG3 SLC5A3 RXYLT1 ERBB3 S100A10 ZMYM2 SLC38A1 GAS1 OBSL1 GATM VAMP8 ZKSCAN1 RSL1D1 ALDH1A3 PPP1R3C NBR1 AHCYL1
ZBTB18 TNFSF10 XBP1 GLS CTSH CTSZ SPATA20 GSTM3 TUG1 RPL31 NIPSNAP1 MAN2A1 SLC2A10 AZGP1 MYBPC1 COL2A1 TST ABLIM1 MVP HSPD1 PHACTR2 CAPN6 CCNG2

Down-regulated or lower (71):
MARCKS UCHL1 TUBB2A INSIG1 PRKAR2B AEBP1 BGN GINS1 PYCR1 EGR2 CORO1A CALM1 GNAS CEACAM5 RTN1 AKAP12 CDC45 EIF5A CSTA IL2RG RFTN1 NTRK2 POLE2 MELK SDF2L1
SERPINE1 ACOT7 ITGBL1 IGHD RRM2 SYT1 EGR3 SYNE3 LTF GAL TRIB3 MYBL2 PNMA2 DCK LRRC17 TRMT5 PTN CD52 IGHM JAG1 PRKCB SNAP25 DPYSL2 COL14A1 THBS2
CDC6 DCLK1 NAV3 TNFAIP2 EIF5 TUBB4B MMP9 NQO1 LMO3 GFOD1 GINS2 DUSP4 DHFR CDK1 ADD3 ID3 JADE2 CCL2 EPHA3 ENO2 CXCL8
